Organism: Homo sapiens
Source: Enrichr library LINCS L1000 Chem Pert
Set type: genes differentially expressed after treatment with a drug or compound
Resource: https://clue.io/

Up-regulated or higher (99):
- TRIM38 (tripartite motif containing 38)
- GYG2 (glycogenin 2)
- SOS2 (SOS Ras/Rho guanine nucleotide exchange factor 2)
- WWC2 (WW and C2 domain containing 2)
- NFIB (nuclear factor I B)
- ZPBP (zona pellucida binding protein)
- ZZEF1 (zinc finger ZZ-type and EF-hand domain containing 1)
- ZSCAN16 (zinc finger and SCAN domain containing 16)
- ZNHIT2 (zinc finger HIT-type containing 2)
- EFCAB11 (EF-hand calcium binding domain 11)
- MAP2K2 (mitogen-activated protein kinase kinase 2)
- MEIS3P1 (Meis homeobox 3 pseudogene 1)
- DTNA (dystrobrevin alpha)
- CORIN (corin, serine peptidase)
- NCR3 (natural cytotoxicity triggering receptor 3)
- ZSCAN12 (zinc finger and SCAN domain containing 12)
- MISP (mitotic spindle positioning)
- MTMR7 (myotubularin related protein 7)
- TADA3 (transcriptional adaptor 3)
- CDC40 (cell division cycle 40)
- PLSCR2 (phospholipid scramblase 2)
- MELK (maternal embryonic leucine zipper kinase)
- PTK2B (protein tyrosine kinase 2 beta)
- ANO10 (anoctamin 10)
- AKR1C3 (aldo-keto reductase family 1 member C3)
- AP1S1 (adaptor related protein complex 1 subunit sigma 1)
- CLCNKB (chloride voltage-gated channel Kb)
- RNF34 (ring finger protein 34)
- POLG2 (DNA polymerase gamma 2, accessory subunit)
- HSP90B1 (heat shock protein 90 beta family member 1)
- HAVCR1 (hepatitis A virus cellular receptor 1)
- AK2 (adenylate kinase 2)
- DPY19L2P2 (DPY19L2 pseudogene 2)
- CDK18 (cyclin dependent kinase 18)
- IL17RC (interleukin 17 receptor C)
- IL27RA (interleukin 27 receptor subunit alpha)
- DVL1 (dishevelled segment polarity protein 1)
- CLEC16A (C-type lectin domain containing 16A)
- DUSP22 (dual specificity phosphatase 22)
- EPB41L1 (erythrocyte membrane protein band 4.1 like 1)
- CAPRIN1 (cell cycle associated protein 1)
- ERAL1 (Era like 12S mitochondrial rRNA chaperone 1)
- TFDP2 (transcription factor Dp-2)
- ADH5 (alcohol dehydrogenase 5 (class III), chi polypeptide)
- NBR1 (NBR1 autophagy cargo receptor)
- FXYD7 (FXYD domain containing ion transport regulator 7)
- ANKRD36BP2 (ankyrin repeat domain 36B pseudogene 2)
- ACAA2 (acetyl-CoA acyltransferase 2)
- ATXN10 (ataxin 10)
- PSORS1C2 (psoriasis susceptibility 1 candidate 2)
- NREP (neuronal regeneration related protein)
- PIP4K2A (phosphatidylinositol-5-phosphate 4-kinase type 2 alpha)
- ECEL1 (endothelin converting enzyme like 1)
- NOSIP (nitric oxide synthase interacting protein)
- CCR3 (C-C motif chemokine receptor 3)
- EPAS1 (endothelial PAS domain protein 1)
- SPINK2 (serine peptidase inhibitor Kazal type 2)
- ZYX (zyxin)
- CLN5 (CLN5 lysosomal BMP synthase)
- PCMT1 (protein-L-isoaspartate (D-aspartate) O-methyltransferase)
- DLGAP4 (DLG associated protein 4)
- ZNHIT6 (zinc finger HIT-type containing 6)
- RIMS2 (regulating synaptic membrane exocytosis 2)
- MT1G (metallothionein 1G)
- AASS (aminoadipate-semialdehyde synthase)
- CDK10 (cyclin dependent kinase 10)
- PRG4 (proteoglycan 4)
- GNL2 (G protein nucleolar 2)
- RAC2 (Rac family small GTPase 2)
- IGHM (immunoglobulin heavy constant mu)
- KLHL21 (kelch like family member 21)
- AMOT (angiomotin)
- CARMIL1 (capping protein regulator and myosin 1 linker 1)
- DICER1 (dicer 1, ribonuclease III)
- MIF (macrophage migration inhibitory factor)
- HS3ST3A1 (heparan sulfate-glucosamine 3-sulfotransferase 3A1)
- CRIM1 (cysteine rich transmembrane BMP regulator 1)
- CEP57 (centrosomal protein 57)
- WASHC3 (WASH complex subunit 3)
- CDC45 (cell division cycle 45)
- IL15 (interleukin 15)
- BSPRY (B-box and SPRY domain containing)
- SLC29A1 (solute carrier family 29 member 1 (Augustine blood group))
- POLR1HASP (POLR1H antisense, pseudogene)
- GNL3L (G protein nucleolar 3 like)
- ZNF783 (zinc finger protein 783)
- EDA (ectodysplasin A)
- EIF1AX (eukaryotic translation initiation factor 1A X-linked)
- KNOP1 (lysine rich nucleolar protein 1)
- ZNF93 (zinc finger protein 93)
- ADAR (adenosine deaminase RNA specific)
- ZNF839 (zinc finger protein 839)
- HSPH1 (heat shock protein family H (Hsp110) member 1)
- INVS (inversin)
- ZRSR2 (zinc finger CCCH-type, RNA binding motif and serine/arginine rich 2)
- NPRL3 (NPR3 like, GATOR1 complex subunit)
- ZNF586 (zinc finger protein 586)
- ZNHIT1 (zinc finger HIT-type containing 1)
- MEAK7 (MTOR associated protein MEAK7)

Down-regulated or lower (65):
- NRF1 (nuclear respiratory factor 1)
- CD24 (CD24 molecule)
- FOXG1 (forkhead box G1)
- ZNF821 (zinc finger protein 821)
- KIR3DL1 (killer cell immunoglobulin like receptor, three Ig domains and long cytoplasmic tail 1)
- PGM1 (phosphoglucomutase 1)
- HCN2 (hyperpolarization activated cyclic nucleotide gated potassium and sodium channel 2)
- IMPDH1 (inosine monophosphate dehydrogenase 1)
- MYO1F (myosin IF)
- RAB27A (RAB27A, member RAS oncogene family)
- CMAS (cytidine monophosphate N-acetylneuraminic acid synthetase)
- ATP2B3 (ATPase plasma membrane Ca2+ transporting 3)
- ALOX5AP (arachidonate 5-lipoxygenase activating protein)
- MOG (myelin oligodendrocyte glycoprotein)
- ASPH (aspartate beta-hydroxylase)
- TAX1BP1 (Tax1 binding protein 1)
- ASPN (asporin)
- RLBP1 (retinaldehyde binding protein 1)
- ADI1 (acireductone dioxygenase 1)
- CDK16 (cyclin dependent kinase 16)
- NRCAM (neuronal cell adhesion molecule)
- TCF12 (transcription factor 12)
- CENPS (centromere protein S)
- FGA (fibrinogen alpha chain)
- COL6A1 (collagen type VI alpha 1 chain)
- FZD9 (frizzled class receptor 9)
- RADX (RPA1 related single stranded DNA binding protein, X-linked)
- BLNK (B cell linker)
- LPCAT4 (lysophosphatidylcholine acyltransferase 4)
- CDC14A (cell division cycle 14A)
- APOC4 (apolipoprotein C4)
- PDE4DIP (phosphodiesterase 4D interacting protein)
- DNAJC6 (DnaJ heat shock protein family (Hsp40) member C6)
- NR3C1 (nuclear receptor subfamily 3 group C member 1)
- EHBP1 (EH domain binding protein 1)
- PTPRK (protein tyrosine phosphatase receptor type K)
- GPR135 (G protein-coupled receptor 135)
- DDB2 (damage specific DNA binding protein 2)
- BRCA2 (BRCA2 DNA repair associated)
- JPT2 (Jupiter microtubule associated homolog 2)
- RAP1GAP (RAP1 GTPase activating protein)
- HOMER2 (homer scaffold protein 2)
- CFAP68 (cilia and flagella associated protein 68)
- CEBPE (CCAAT enhancer binding protein epsilon)
- TBC1D13 (TBC1 domain family member 13)
- PVR (PVR cell adhesion molecule)
- BLOC1S1 (biogenesis of lysosomal organelles complex 1 subunit 1)
- CUL4B (cullin 4B)
- AP2S1 (adaptor related protein complex 2 subunit sigma 1)
- EXOC7 (exocyst complex component 7)
- TLN2 (talin 2)
- PTGDR (prostaglandin D2 receptor)
- HESX1 (HESX homeobox 1)
- PPP1R17 (protein phosphatase 1 regulatory subunit 17)
- KRT31 (keratin 31)
- CTSL (cathepsin L)
- ASH1L (ASH1 like histone lysine methyltransferase)
- OR10J1 (olfactory receptor family 10 subfamily J member 1)
- SESN1 (sestrin 1)
- LOXL3 (lysyl oxidase like 3)
- NR2E3 (nuclear receptor subfamily 2 group E member 3)
- HPCAL4 (hippocalcin like 4)
- ASAP3 (ArfGAP with SH3 domain, ankyrin repeat and PH domain 3)
- BMP3 (bone morphogenetic protein 3)
- ASGR2 (asialoglycoprotein receptor 2)

Gene list: CPC006 NCIH1694 6H-chaetocin-0.08
